# Th-Mycn Neuroblastomas 24Hr Panobinostat GSE69869 1

Organism: Mus musculus
Source: Enrichr library RNAseq Automatic GEO Signatures Mouse
Set type: genes differentially expressed between conditions of a GEO RNA-seq study

Up-regulated or higher (250):
2900026A02Rik, 6430548M08Rik, Abcd4, Abhd4, Abtb2, Acbd4, Adam17, Aebp1, Agfg2, Ahr, Aldh2, Ankrd42, Anpep, Anxa5, Ap3s1, Aph1b, Aplp2, Asap3, Atf6, Atosb, Atp10d, Atp2b4, Baiap2, Bcap31, Bcat2,
Bcl6, Blvrb, Bmal1, Btg2, C1qa, Calcoco1, Camk2n1, Card10, Ccnd2, Ccnd3, Ccpg1, Cd68, Cdk18, Cfh, Cgnl1, Chchd7, Cib1, Coa5, Coq10b, Cpne3, Creb3l2, Creg1, Crip2, Crispld2, Cst3,
Ctsb, Ctsc, Ctsd, Cyp46a1, Dact3, Dbi, Dennd2c, Dkk3, Edem3, Efcab14, Efhd2, Ehd4, Engase, Epb41l2, Ern1, Ero1b, Fam117a, Fam234a, Fam241a, Fchsd1, Fcrl2, Fgf11, Frmd6, Frmd8, Fth1,
Fzd7, Gas2l1, Glmp, Gm2a, Grn, Gstk1, Gstt1, H1f2, H2bc4, Hadha, Heatr5a, Hebp1, Hexa, Hexb, Hk3, Hmg20b, Hmgcl, Cpd, Hsdl2, Hspa2, Hyal1, Dap, Icam1, Ifi27, Igf1,
Il11ra1, Il17rd, Il6st, Itgav, Itgb5, Kcnn3, Klhl5, Ldaf1, Lipa, Lpcat3, Lrp10, Ltbp3, Magt1, Man1c1, Manba, Mapkapk3, Mavs, Mcfd2, Metrn, Mfsd11, Mfsd12, Micall2, Micu1, Mims2, Mknk1,
Mmp12, Mroh1, Ms4a7, Msrb1, Psap, Mxd1, Mycbp, Nabp1, Nacc2, Naga, Naglu, Napepld, Natd1, Nbeal2, Nceh1, Nfe2l2, Nfkb2, Nherf1, Niban2, Nmrk1, Npc1, Nptn, Tec, Nucb1, Nudt22,
Numb, Oaf, Ogfod1, Olig1, Orai1, Os9, Ostm1, P4ha2, Pag1, Pcyox1, Pdia6, Pgpep1, Phldb3, Pik3ap1, Plau, Plbd2, Plcb3, Plcd3, Plcg2, Plekhg6, Plekho2, Plxdc1, Ppard, Ppm1j, Ppm1m,
Ppp1r1b, Ppt1, Prkcd, Psen2, Ptpru, Pttg1ip, Pxk, Pxn, Pygb, Rab11fip1, Rab3d, Rbms2, Rgl3, Rgs10, Rgs9bp, Rhbdf2, Rhbdl3, Rhod, Rhpn2, Rnd1, Rnf181, RP23-9C19.1, Rps6ka1, Rrbp1, Saraf,
Sdc2, Serinc3, Sft2d2, Sgpl1, Siae, Sipa1l2, Sirt7, Slc12a4, Slc17a7, Slc1a5, Slc25a35, Slc25a42, Slc35f6, Slc37a2, Slc4a2, Slc7a8, Snapc1, Soat1, Specc1, Sptlc2, Spty2d1, St6galnac4, Stat1, Susd6, Tango2,
Taok3, Tapbp, Tead3, Tecpr1, Tgm2, Tgoln1, Tiam2, Ticam1, Tle2, Tmbim6, Tmem135, Tmem184b, Tmem19, Tmem50b, Lcp1, Tpp1, Tram2, Ttc7, Ttyh2, Tuft1, Ubash3b, Utp11, Vwa5a, Zbtb7b, Zfp217

Down-regulated or lower (250):
2410002F23Rik, Abr, Acvr2b, Adgrg1, Alyref, Anapc15, Anp32b, Anp32e, Apba2, Arhgap33, Arhgef28, Arid1a, Ark2c, Arnt2, Asxl1, Atxn2l, Atxn7l2, Auts2, Bcat1, Bcl11a, Bcl7a, Bptf, Brsk1, Brsk2, Btbd8,
Cacna1d, Cacna2d2, Camk2b, Camsap1, Casd1, Cask, Ccna2, Ccnb1, Ccnd1, Ccnj, Cdca2, Cenpa, Cenpn, Cilk1, Ckap2l, Clspn, Cnnm1, Cplx2, Cpsf7, Cracd, Crebbp, Ctcf, Cuedc1, Cul1, D630045J12Rik,
Dapk1, Dcaf15, Dchs1, Ddx39b, Ddx6, Dlgap2, Dlgap5, Dnm1, Doc2a, Dsn1, Dus3l, Dusp16, E2f3, Efs, Eif4g2, Elapor2, Ewsr1, Eya1, Fam163a, Fam168b, Fancd2, Faxc, Fbxl16, Fbxo5, Foxm1,
Frmd4a, Gab2, Gdpd1, Glt1d1, Gm10182, Gm13237, Gmeb2, Gmip, Gpr173, Gpsm1, Grik5, Gse1, Gtf2ird1, Haus5, Hcfc1, Hdgfl3, Hirip3, Hjurp, Hmga1b, Hmgb2, Hmgb3, Hmgn2, Hmgn2-ps, Hmgxb4, Hnrnpl,
Hrk, Hunk, Ibtk, Ilf3, Incenp, Insm1, Isl1, Itfg2, Kansl1, Kat6b, Kctd15, Kdm4a, Kif20a, Kif2c, Kif4, Kifc1, Klhl32, Kmt2b, Kmt2e, Kmt5b, Ksr2, Lamtor3l, Lancl2, Lhfpl4, Lig1,
Lmnb1, Lmo1, Lmo3, Lrba, Lrp8, Macroh2a2, Maneal, Map2k7, Mapk11, Mapk6, Mark1, Mast1, Maz, Mcm3, Mcm3ap, Mcm6, Mcm7, Meaf6, Melk, Mex3a, Mgat5b, Mphosph9, Msi1, Msl1, Mtcl2,
Myt1, Ncapd2, Ncoa6, Nhsl1, Nol4l, Nop56, Nr2c2, Sf1, Nsd1, Nsd2, Nsg1, Nucks1, Nudt3, Nup210, Nup62, Pbk, Pcgf2, Pde7a, Phactr1, Phox2b, Pirt, Plxnb1, Pogk, Pogz, Pou3f2,
Pou6f1, Ppp1r17, Prr36, Prrt4, Rab11fip4, Rab27a, Rad18, Rad21, Rbmx, Rcbtb1, Rcor2, Reps1, Rgs12, Rims2, Rnf144a, Rpap1, Rprd2, Rrm1, Rrm2, Rtl1, Rundc3b, Safb, Scg5, Seh1l, Sephs1,
Septin3, Set, Setbp1, Sfpq, Sinhcaf, Slc35f2, Slc38a2, Slc6a15, Slc7a1, Slc9a8, Smarcc1, Smarce1, Spin1, Spock2, Sptbn2, Srcap, Srsf4, Srsf6, St8sia1, St8sia3, Stox2, Strn4, Tet3, Tfap2b, Tfdp1,
Timeless, Tmcc2, Tmem131l, Tmpo, Trio, Trip13, Tro, Tub, Tubb3, Ubtf, Vash1, Vash2, Wdr13, Xndc1, Zc3h4, Zfp236, Zfp362, Zfp512, Zfp512b, Zfp518b, Zfp532, Zfp827, Zmiz1, Zmynd11, Sp2

Study: GSE69869
